Set: Genes Up-Regulated In NES144 Changed Genes In Cerebellum Of 10 Mon A39 HD Mice GSE3248
Species: Homo sapiens
Database: Enrichr library HDSigDB Human 2021
Study: GSE3248
Set type: gene signatures collected for Huntington's disease research
Resource: https://www.hdinhd.org/

Genes (15):
- ALCAM (activated leukocyte cell adhesion molecule)
- BASP1 (brain abundant membrane attached signal protein 1)
- C1QA (complement C1q A chain)
- CASP3 (caspase 3)
- CBX4 (chromobox 4)
- CCND1 (cyclin D1)
- CD200 (CD200 molecule)
- CDKN1C (cyclin dependent kinase inhibitor 1C)
- CTSS (cathepsin S)
- EPS8 (EGFR pathway substrate 8, signaling adaptor)
- GFAP (glial fibrillary acidic protein)
- LGALS3 (galectin 3)
- RPL24 (ribosomal protein L24)
- TYROBP (transmembrane immune signaling adaptor TYROBP)
- WTAP (WT1 associated protein)
